Organism: Mus musculus (genes given as human orthologs)
Source: Harmonizome dataset RummaGEO Gene Perturbation Signatures
Set type: gene perturbation
Association: gene-gene perturbation associations by differential expression of genes across RNA-seq samples from NCBI GEO
Measurement: gene expression by RNA-seq

Increased expression (93):
TRIM37, HJURP, PRSS50, GALE, RHEB, FBLN1, GALNTL6, TRIM11, OR10J5, GOLGA1, PALLD, DNAJC25, RAB8A, ATR, RPA2, CNTFR, ADHFE1, CHD1, ZNF445, MLYCD, DCDC2B, DCBLD1, SIRAL2, SLC67A1, SHANK1,
RHEBL1, SARAF, TATDN3, MXI1, TMEM59L, ABCC3, MLLT10, PPP1R1A, GRHL2, RPSA, QKI, TMED6, MKRN2OS, CDKN2D, DCTN6, SIX2, HNRNPUL2, MGAT3, CDC42EP3, MST1R, ITSN1, BDP1, SLC41A1, DYNLT2, GNL2,
INHA, MRAP, AKT1S1, OBSL1, CENPF, NAA35, SH3BP5L, SFRP1, CRYBA4, UBTF, CBR1, SULT4A1, ANKRD17, GNE, ASXL2, RFTN2, CRY2, LDAF1, RAPSN, KXD1, BMAL2, EEF2K, ADCY6, LAMTOR3, PIWIL2,
CD74, ITLN1, TRAM2, SLC15A4, TATDN2, VGLL2, PRR29, HDHD3, KDM2A, EIF1B, RMND5A, RAC2, SLC12A2, STMN1, MYO15B, CCL25, USP28, EPB41L5

Decreased expression (166):
CEP112, NTN1, DCN, TPM1, RBM47, FAM161A, MYC, BGN, LAMB1, SOCS3, CMBL, GNG11, TMEM81, NLGN2, LYRM7, CATSPERH, PCDH20, LYZL1, GOT1L1, TRMT9B, COL6A1, IGFBP7, KDR, COL1A2, GAS1,
NPBWR1, JUN, SMIM19, ACSBG1, NINJ2, B4GALNT3, PRR15, FCGRT, MROH9, RD3, FABP12, FYB1, HTRA3, SHTN1, LYZL4, HOMER3, LHX2, SPOPL, MEF2B, RCBTB2, LZTS1, CCDC33, FAHD1, ITPKB, LNPEP,
EMP1, THBD, GALNT17, LTBP4, SQOR, SOS1, EPB41, PIKFYVE, ZNF692, DHX33, RBMXL2, HOXA4, APOBEC4, PDZK1, ZCCHC8, CBR3, CLDN14, PCDHGC5, OSR2, CATSPER4, TMEM95, COL3A1, TBC1D9, ADAMTS5, IER2,
CHRNE, REX1BD, CTH, GUK1, SNRNP27, ZDHHC19, TMEM147, AATF, KPNA6, FOS, NEDD9, ADIPOQ, TIMP2, TTLL9, NUBPL, LBP, CCN2, IRF4, LIMK2, ANKFN1, UCN3, CFAP144, P2RX5, GPD2, PRSS54,
COL4A1, GSN, RBM43, COL23A1, GIMD1, GRM1, MMD2, SERPING1, CHCT1, DNAH9, PMP22, SUN5, YJEFN3, CAVIN2, CD248, TTYH1, POSTN, ZNF474, SPATA31F1, DGKH, GUCY2D, TMOD2, IRF6, EPB41L4A, RIN2,
ADAMTS10, DNMT3L, LGR5, IGF2BP1, FGL2, DYNLL1, NFATC2IP, GPRIN1, CLEC3B, TMC5, PAQR8, LMNTD1, ATP13A4, SLC25A35, GRID1, COL6A2, OBSCN, RASGRF1, ADH1C, TRPM6, NXNL1, RAD51B, ITGA2, DEPDC1B, UBE4B,
LPO, LRRC52, SEMA3C, JUNB, ICE1, NID1, IGFBP6, COL1A1, DCTN3, FAM234A, ESX1, USP25, TWIST1, SEC11C, FOSB, PLIN2

Gene list: GSE119701_0_v_1_phf7_mouse
wt rs strain background c57bl/6 /variation wild type week old 8 wk / round spermatids female vs ko rs strain background c57bl/6 /variation phf7 knockout week old 8 wk / round spermatids female (RummaGEO, )
Study: GSE119701
Link: https://rummageo.com/term-search?q=GSE119701
